Organism: Homo sapiens
Source: Harmonizome dataset LINCS L1000 CMAP Chemical Perturbation Consensus Signatures
Set type: small molecule perturbation
Association: gene-small molecule associations by differential expression of gene following small molecule perturbation
Measurement: gene expression by L1000 assay

Increased expression (34):
- SUZ12 (SUZ12 polycomb repressive complex 2 subunit)
- SLC27A3 (solute carrier family 27 member 3)
- CDC42EP2 (CDC42 effector protein 2)
- FRS2 (fibroblast growth factor receptor substrate 2)
- CHRNA3 (cholinergic receptor nicotinic alpha 3 subunit)
- MARCO (macrophage receptor with collagenous structure)
- SDCBP (syndecan binding protein)
- ARMC8 (armadillo repeat containing 8)
- RASA2 (RAS p21 protein activator 2)
- CNNM1 (cyclin and CBS domain divalent metal cation transport mediator 1)
- CARTPT (CART prepropeptide)
- SRC (SRC proto-oncogene, non-receptor tyrosine kinase)
- NDUFA3 (NADH:ubiquinone oxidoreductase subunit A3)
- VRK3 (VRK serine/threonine kinase 3)
- MC5R (melanocortin 5 receptor)
- ZSCAN32 (zinc finger and SCAN domain containing 32)
- ABI3BP (ABI family member 3 binding protein)
- GPR20 (G protein-coupled receptor 20)
- MAPKAPK2 (MAPK activated protein kinase 2)
- PIH1D1 (PIH1 domain containing 1)
- COCH (cochlin)
- LMO3 (LIM domain only 3)
- POU3F1 (POU class 3 homeobox 1)
- PTGIS (prostaglandin I2 synthase)
- NDUFB4 (NADH:ubiquinone oxidoreductase subunit B4)
- SLC13A3 (solute carrier family 13 member 3)
- DNAJC13 (DnaJ heat shock protein family (Hsp40) member C13)
- MED1 (mediator complex subunit 1)
- PRPF40A (pre-mRNA processing factor 40A)
- EPHA7 (EPH receptor A7)
- OPRK1 (opioid receptor kappa 1)
- PYGL (glycogen phosphorylase L)
- SHC3 (SHC adaptor protein 3)
- PTMA (prothymosin alpha)

Decreased expression (37):
- SYNGR3 (synaptogyrin 3)
- RPS6 (ribosomal protein S6)
- PHKG2 (phosphorylase kinase catalytic subunit gamma 2)
- LALBA (lactalbumin alpha)
- RRP12 (ribosomal RNA processing 12 homolog)
- RASL10A (RAS like family 10 member A)
- DAP (death associated protein)
- ICOS (inducible T cell costimulator)
- SLC35A2 (solute carrier family 35 member A2)
- AFP (alpha fetoprotein)
- BBS4 (Bardet-Biedl syndrome 4)
- TBL2 (transducin beta like 2)
- CYCS (cytochrome c, somatic)
- MSH6 (mutS homolog 6)
- MAGEA1 (MAGE family member A1)
- MAGEA12 (MAGE family member A12)
- CACNA1C (calcium voltage-gated channel subunit alpha1 C)
- PAICS (phosphoribosylaminoimidazole carboxylase and phosphoribosylaminoimidazolesuccinocarboxamide synthase)
- YRDC (yrdC N6-threonylcarbamoyltransferase domain containing)
- PEX5 (peroxisomal biogenesis factor 5)
- DNTTIP2 (deoxynucleotidyltransferase terminal interacting protein 2)
- NFKBIB (NFKB inhibitor beta)
- MTAP (methylthioadenosine phosphorylase)
- TMEM33 (transmembrane protein 33)
- FRAT1 (FRAT regulator of Wnt signaling pathway 1)
- PER2 (period circadian regulator 2)
- ITIH2 (inter-alpha-trypsin inhibitor heavy chain 2)
- ZNF205-AS1 (ZNF205 antisense RNA 1)
- TECTA (tectorin alpha)
- RPL19 (ribosomal protein L19)
- OLAH (oleoyl-ACP hydrolase)
- PLA2G10 (phospholipase A2 group X)
- MAGEA10 (MAGE family member A10)
- GAGE1 (G antigen 1)
- ITK (IL2 inducible T cell kinase)
- FGG (fibrinogen gamma chain)
- RPAP3 (RNA polymerase II associated protein 3)

Set: BRD-K74132270
